# CPC017 NPC 24H-scoulerine-10.0

Organism: Homo sapiens
Source: Enrichr library LINCS L1000 Chem Pert
Set type: genes differentially expressed after treatment with a drug or compound
Resource: https://clue.io/

Up-regulated or higher (49):
- BTF3P11 (basic transcription factor 3 pseudogene 11)
- APMAP (adipocyte plasma membrane associated protein)
- C2CD2L (C2CD2 like)
- CDH3 (cadherin 3)
- NOX4 (NADPH oxidase 4)
- ATP1B1 (ATPase Na+/K+ transporting subunit beta 1)
- TCP11L1 (t-complex 11 like 1)
- OXCT1 (3-oxoacid CoA-transferase 1)
- FBXO21 (F-box protein 21)
- CTNNAL1 (catenin alpha like 1)
- TAPBPL (TAP binding protein like)
- CLCNKB (chloride voltage-gated channel Kb)
- DAXX (death domain associated protein)
- KDM4A (lysine demethylase 4A)
- PTPN21 (protein tyrosine phosphatase non-receptor type 21)
- PPIA (peptidylprolyl isomerase A)
- TNFRSF11B (TNF receptor superfamily member 11b)
- CALU (calumenin)
- ACAD8 (acyl-CoA dehydrogenase family member 8)
- AKR1C3 (aldo-keto reductase family 1 member C3)
- HUWE1 (HECT, UBA and WWE domain containing E3 ubiquitin protein ligase 1)
- HUNK (hormonally up-regulated Neu-associated kinase)
- UBOX5 (U-box domain containing 5)
- AFG3L2 (AFG3 like matrix AAA peptidase subunit 2)
- KDM4B (lysine demethylase 4B)
- TXNRD1 (thioredoxin reductase 1)
- CDC14B (cell division cycle 14B)
- CTBP2 (C-terminal binding protein 2)
- RPN1 (ribophorin I)
- BAD (BCL2 associated agonist of cell death)
- CRK (CRK proto-oncogene, adaptor protein)
- PRUNE1 (prune exopolyphosphatase 1)
- CPD (carboxypeptidase D)
- DPF2 (double PHD fingers 2)
- EYA2 (EYA transcriptional coactivator and phosphatase 2)
- CYTH1 (cytohesin 1)
- AP1M2 (adaptor related protein complex 1 subunit mu 2)
- NTRK2 (neurotrophic receptor tyrosine kinase 2)
- NRXN2 (neurexin 2)
- PSMB1 (proteasome 20S subunit beta 1)
- PPFIBP2 (PPFIB scaffold protein 2)
- TBC1D1 (TBC1 domain family member 1)
- RREB1 (ras responsive element binding protein 1)
- ADRA2A (adrenoceptor alpha 2A)
- HTR5A (5-hydroxytryptamine receptor 5A)
- PAX4 (paired box 4)
- PLCE1 (phospholipase C epsilon 1)
- IBTK (inhibitor of Bruton tyrosine kinase)
- ZNF451 (zinc finger protein 451)

Down-regulated or lower (47):
ABCE1 ADCY2 ADGRB3 ADRA1A AKR1C1 AMZ2 APRT ASAP3 ATF5 ATP2B1 ATXN7L1 BAHD1 BLOC1S1 C6orf62 CBLB CBX8 CCDC81 CD7 CDKN2D CEBPE CGREF1 CPNE6 CRB1 CSGALNACT2 CSPG4
CYP1A1 DENR DKC1 DNAH3 DNAL4 DUSP1 ERG FOLH1 GYS1 HESX1 ITFG2 ITGB3 LOC644450 NR2F6 PNLIPRP2 PTK2 RAB27A RSRP1 SKP1 ZNF160 ZNF821 ZNF862
